Organism: Mus musculus
Source: Enrichr library RummaGEO DrugPerturbations 2025
Set type: genes differentially expressed after treatment with a drug or compound
Resource: https://rummageo.com/

Up-regulated or higher (1240):
Kremen1, Poldip3, Srrm2, Gpn3, Copz2, Pmpca, Spata13, Tmem74b, Tbc1d17, Adam19, Rbm8a, Washc3, Jup, Phf8, Fto, Hdac11, Ctsl, Smarca5, Ppt2, Umod, Stk39, Cux1, Tmcc2, Me3, Fgd4,
Gal3st3, Hemk2, Zmat5, Sh2d3c, Khsrp, Golga3, Ndufb3, Pex7, Hadhb, Kctd9, Tada3, Tlnrd1, Maea, Cbr1, Ints13, Sbds, Sp100, Kiz, Qrich1, Gmnn, Mycn, Pde6d, Arln, Exosc7, Bccip,
Josd2, Styxl2, Fam204a, Mlf2, Cldn2, Ppp1r15a, Tmub2, Arid4a, Snrpn, Amacr, Tbc1d7, Snapc2, Adk, Tor1aip1, Rnf44, Ptp4a3, Rilp, Klhl24, Gpbp1l1, Cox6b1, Flot1, Phb2, Rab7, Timm10, Mettl22,
Wiz, Mip, Prpf18, Pdk2, Nt5c2, Mafk, Gabarapl2, Fzd5, Fkrp, Mxi1, Srp14, Psmc6, Sqstm1, Vwa8, Ccpg1, Kat6b, Rnf5, Ppp1r12b, Il10rb, Ngly1, Mgme1, Rdm1, Coq9, Cd274, Zfp36,
Klhl23, Vps72, Smarcc2, Dido1, Ubr3, Phaf1, Ppp2r1a, Atxn1l, Itpkb, Etv3, Ubr2, Psmb2, Akap1, Sgcg, Itgb5, Alpk2, Cep83, Ruvbl2, Hdac2, Jhy, Pbx1, Gpam, Pdxdc1, Lmod2, Ascc1,
Trpc4ap, Cbx7, Rgs5, Tut4, Mcee, Fam43a, Prkag1, Txlnb, Ubl5, Acads, Asb15, Nsmce2, Magix, Szrd1, Amotl2, Surf1, Ptpra, Mrpl32, Uba1, Kpna6, Pex11a, Mrpl33, Nol3, Myc, Arc, Col4a1, Ccdc90b,
Pno1, Serinc1, Tcp11l2, Tpr, Kcne1, Thrap3, Dip2b, Bmal1, Hagh, Lingo3, Suclg2, Mvp, Tnip1, Dnajb1, Usp15, Cirbp, Ruvbl1, Vps36, Rtf2, Arhgef10, Rbm24, Trip10, Ccdc85c, Drap1, Gtf2b,
Sart1, Pnn, Cenpv, Dcaf8, Mindy1, Vac14, Pdk1, Bphl, Ggt1, Vps25, Vps37b, Cr1l, Mrpl22, Gadd45a, Rgs2, Mzt1, Gltpd2, Dut, Fxyd2, Mien1, Wrnip1, Gata4, Pgap3, Fbxl17, Mef2a,
Mtss2, Tmem109, Erh, Plekhb2, Mypn, Snrnp27, Fxr2, Wipi1, Rap1gap2, Rbm42, Cdkn2c, Cd63, Chmp4c, Lratd2, Rabggtb, Dnajb5, Igbp1, Rbfox2, Scarb1, Lin28b, Klhl21, Cox15, Ino80b, Tle5, Angptl4,
Dnaaf3, Ndrg2, Drd2, Abcf2, Castor2, Bcas2, Nf1, Calr3, Parp4, Ube2v1, Sms, Sik1, Bri3bp, Hspa1a, Csrnp1, Chchd10, Setdb2, Wdr89, Haghl, Cfap36, Nqo1, Parvb, Ndufs3, Zfp106, Atp6v0c,
Spint2, Cyb5r2, Vps8, Cdc123, Bahcc1, Spink1, Hk1, Lyar, Psma2, Wdtc1, Klf12, Zfp710, Rnf10, Rasl11a, R3hdm4, Clpb, Zfand3, Polr3d, Foxo4, Prpf6, Ankrd50, Hsd17b10, Nrarp, Hoxb6, Pparg,
Vamp2, Pttg1, Tsg101, Bnip3, Dtx3, Oxa1l, Uqcrc2, Mta1, Me1, Rapsn, Tmem59, Prss8, Brd7, Clic5, Shb, Ranbp1, Odf2l, Evl, G3bp1, Tfam, Patj, Gtpbp10, Nap1l4, Vcp, Pecr,
Csnk1e, Psmg2, Pdcl3, Slc43a2, Snw1, Rtkn2, Ipo9, Anxa11, Acad9, Mta3, Pcgf5, Pam16, Tmbim6, AW554918, Gpc1, Rheb, Ank, Ucn, Tnfrsf12a, Mylip, Echs1, Hebp1, Lmcd1, Slc25a34, Ndufs2,
Ccn1, Ap3s2, Fos, Dlat, Myh7b, Ppp2r3a, Snrpc, Airim, Ddx10, Leo1, Garem1, Ubl7, Ephx2, Atg10, Rab3gap1, Ezr, Eya3, Rnps1, Irx3, Dnajc12, Usp28, Cops7a, Cryab, Slc35f5, Kdelr1,
Lamtor1, Prag1, Arid5a, Anp32a, Daam1, Cope, Bacc1, Klf11, Sptb, Irx5, Slc34a1, Srsf4, Cdc42ep4, Ddx39b, Ebf4, Ppp3cc, Calm3, Emd, Rida, Prpf31, Fsaf1, Popdc1, Spata20, Mcfd2, Wbp4,
Nol8, Smarcd1, Vps28, Ppm1l, Rnf19b, Mb, Timm21, Dusp18, Pkp4, Kcnj11, Fam131a, Nucleolin, Aamp, Cnot8, Cdc37, Irs2, Hadh, Ddx54, Ube2d1, Arrdc4, Asrgl1, Hgs, Ensa, Dazap2, Adi1,
Wbp2, Eif4h, Cxcl14, Cpsf3, Polr3gl, Dusp3, Uqcc1, Trim72, Ubald1, Sh3rf2, Eif4a3, Dnajc24, Sh3bp5, Psmc1, Zc3h18, Dab2ip, Slc8a1, Rpl12, Kifbp, Dctn6, Sun2, Nsfl1c, Rad21, Mtfr1, Gtf3c1,
Hic1, Hnrnpm, Ube2l3, Kat6a, Nemf, Zfp346, Snd1, Syf2, Hnf4a, Fhl2, Prkci, Ypel3, Med10, Lsm10, Tgfb1, Nppb, Sf3b6, Ppp1r10, Rad23a, Klhl41, Zmat2, Xirp1, Adap2, Hp1bp3, Gsto1,
Ppp5c, Ints4, Iba57, Upf1, Camta1, Hsd17b4, Arl2, Mrrf, Hivep1, Pip5k1c, Sirt2, Ost4, Gigyf1, Mrpl4, Lactb, Adhfe1, Nutf2, Phospho1, Ogdh, Pa2g4, Mtrf1, Esrrb, Slc22a6, Lims1, Vegfa,
Jun, Pmf1, Miga1, Acadl, Sdr39u1, Mbd2, Elmod3, Pcbp2, Hnrnpa2b1, Amfr, Spry4, Rps27a, Tap2, Dhx32, Nol6, Poldip2, Iho1, Nrbp1, Rbpms, Rpf2, Eef1a2, Pfkm, Hadha, Mrps5, Mef2d,
Serbp1, Ehd4, Tmbim1, Cetn3, Asb5, Dynlrb1, Mkrn2, Yes1, Lmtk2, Ak1, Gaa, Nfu1, Cct2, Pfkfb2, Abra, Lzic, Osbp, Paf1, Eif4ebp2, Slc16a11, Rpl27, Sub1, Chkb, Nbn, Eci1,
Hspa4, Hmgb2, Dnajc16, Prelid2, Eif4b, Sec23a, Dhrs1, Zcchc8, Fat4, Mapre2, Card19, Hsp90ab1, Ppp1r7, Stip1, Nnt, Ufd1, Snx3, Comt, Impact, Phb1, Ptgds, Clpx, Plin5, Plin2, Alyref,
Ubxn1, Cacybp, Lbh, Slc27a1, Lclat1, Casq1, Sympk, Hnrnpl, Sf3b5, Grpel1, Pim1, Ktn1, Mphosph10, Dync1li1, Banf1, Vps53, Mrpl50, Thra, Scx, Rxylt1, Mmp14, Casz1, Dnpep, Dtd1, Ak2,
Pspc1, Idh3b, Prune1, Ldhb, Smu1, Ddx24, Cnksr3, Exosc10, Eif3g, Klf2, Timm29, Hdac9, Ociad2, Zfp414, Gid4, Aig1, Tnrc18, Pdk4, Otulin, Atosa, S100a1, Hax1, Pakap, Gdi1, Csnk2b,
Ccnh, Ppp2cb, Ankrd23, Acbd7, Svil, Mlycd, Skic8, Aph1a, Wbp11, Fosb, Vdac1, Ppil1, Cpeb2, Rab5b, Decr1, Sinhcaf, Taldo1, Fabp3, Selenok, Pik3r2, Jpt1, Zfp46, Ipp, Phf1, Pip5k1b,
Pabpc4, Ndufa7, Taf15, Fem1a, Samhd1, Saraf, Atp5mc2, Tnf, Aldh7a1, Sema4d, Pus7l, Actn2, Nudt3, Higd2a, Gnl2, Aqp8, Pcid2, Cct8, Nub1, Hopx, Rab5a, Atf3, Get3, Pdzk1, Ube2h,
Ube2b, Akt1, Ppp1r14a, Nfkbib, Ing5, Btrc, Bcl7a, Idh2, Nav2, Rorc, Cap2, Tob2, Mtx2, Cast, Eci2, Gpr27, Mlh3, Myo1e, Fcf1, Polr2a, Gnai2, Col4a2, Pln, Egr3, Pltp,
Col5a3, Hspb1, Vapb, Apip, Atp6v1e1, Btg2, Carm1, Cep104, Top2b, Ptprn, Pofut2, Cops8, Hspbp1, Pgm5, Nckap5, Ntng2, Cabcoco1, Ppif, Exoc6, Nkiras2, Prex2, Dag1, Romo1, Tmem106c, Wdr83os,
Mep1a, Zfp62, Coa8, Tmem38b, Atp5pd, Lrp5, Gpx3, Syndig1, Kmt2d, Patz1, Kcnj5, Nmd3, Sipa1l3, Ssb, Pex16, Tecr, Pwp1, Mecp2, Snapin, Irf1, Hspb6, Slc25a20, Sgms1, Pmpcb, Paqr9,
Txnip, Cpt1a, Urm1, Xrcc5, Irf2bp1, Cystm1, Cd300lg, Hpca, Heatr5b, Klhl38, Tob1, Snrnp70, Ezh1, Qars1, Nudt2, Abtb2, Abhd3, Eif2a, Cyth2, Cfap298, Pccb, Hacl2, Coq3, Ctnnbl1, Gmpr,
Otud1, Zfp385b, Psmb7, H1f0, Sp2, Srcap, Ssbp1, Hes1, Elf1, L2hgdh, Pfdn2, Metap1, Taf6, Palmd, Cmya5, Bag6, Tpm1, Prdx3, Mccc2, Egr1, Gpat3, Ccdc28a, Psmc2, Atp1b2, Igsf1,
Htatsf1, Cisd2, Ssu72, Adrm1, Aebp2, Fnip2, Plk2, Zdhhc5, Sec13, Prkaca, Adprhl1, Ska2, Sgcb, Dnajc28, Fbxo32, Ppp1r13l, Sf3a2, Twf2, Sdhaf2, Trappc2l, Tsen34, Psmb3, Tmprss4, Vwa7, Rnf41,
Aurkaip1, Bud13, Stat5b, Med31, Iars2, Slc38a6, Aimp1, Psme1, Prdm2, Fbxo21, Actl6a, Rab1b, Xpnpep3, Rasal2, Sgk1, Nr4a2, Mmp11, Clybl, Iqsec2, Nr4a1, Pelo, Zfp609, Cox7c, Acsf2, Prmt1,
Bcor, Exoc3, Mmut, Ldb3, Acss1, Alas1, Echdc3, Otub1, Pygb, Tmem174, Insyn1, Map2k7, Mrps28, Ube2s, Zc3h6, Adnp2, Aifm1, POM121C, Maml3, Susd6, Babam1, Mov10l1, Taf1a, U2af1l4, Pex14,
Myom2, Akr1b1, Zfp473, Aldh2, Rrm2b, Trim55, Capns1, Xdh, Zfp652, Fbxl3, Pik3ip1, Aqp7, Ripply3, Lcmt1, Mdh1, Cdh5, Junb, Acy3, Park7, Cog1, Dusp8, Dnaja3, Rcbtb1, Gfm1, Pdha1,
Fam13a, Ptprm, Cog7, Msra, Hmgb3, Ndufc2, Grb14, Dao, Cby1, Nop14, Got2, Myzap, Pink1, Actr1b, Aco2, Tgfbrap1, Gdf15, Bcl2l13, Abhd16a, Nipsnap2, Ppa2, Capn11, Mybbp1a, Rdh14, Mrpl9,
Pygm, Bsdc1, Dmgdh, Nabp2, Phpt1, Acadvl, Nos2, Ipo5, Vps26a, Ndufv1, Ndufs1, Srf, Ogfr, Cdc40, Pdrg1, Pdgfb, U2af2, Casp8, Rbl1, Acadm, Ebna1bp2, Supt3, Trmt5, Mapre3, Rassf3,
Dnaja1, Plpp3, Mrto4, Etfa, Klhdc1, Rnf144a, Ybx1, Msi2, Tmem242, Ric1, Plscr2, Foxo3, Art3, Leng8, Mnat1, Npas2, Idh3g, Ifngr2, Gps2, Kat5, Tacc2, Eml2, Nme5, Exosc9, E2f6,
Gabpa, Gsk3a, Cadm4, Mpdu1, Lrrc39, Prpf19, Arhgef10l, Miox, Golga4, Mrps31, Unkl, Aatf, Dcaf6, Hmgcl, Leng1, Tom1, Glod4, Slc6a6, Popdc2, Afdn, Nsmce1, Sdhc, Max, Gins4, Rab11b,
Tnrc6b, Nfe2l1, Npepps, Fkbp3, Lnx2, Acad11, Setd3, Hs6st1, Eif5a, Mrpl44, Pnpla2, Impdh1, Oard1, Snrpd3, Mylk3, Pals2, Gnas, Btbd8, Ccdc141, Tmt1b, Clu, Slu7, Uqcrfs1, Rhob, Dnajc17,
Scp2, Tmem171, Kpna2, Hsdl2, Atxn2l, Dock9, Prdx2, Trp53, Atf4, Ak4, Spg7, Pomp, Fxyd1, Cnot12, Xrn2, Slc41a3, Eif2b2, Fn3k, Ankrd39, Zc3h7b, Fus, Calcoco1, Oma1, Prelid3b, Tomm6,
Ptgr2, Stx8, Zbtb39, Map1lc3b, Adgrl2, Rnf167, Mapk4, Ppp1r8, Psmd9, Myh1, Cdkl3, Slc25a3, Tfb1m, Fgf16, Atf6, Rgs16, Arf1, Capzb, Epb41l4a, Bag2, Atg3, Polr2m, Oat, Fip1l1, Rchy1,
Slc12a2, Brd2, Afg2a, Mrpl40, Dnajc8, Ets1, Coro2b, Lipe, Sec14l1, Aldob, Mrps11, Acat1, Prxl2c, Ppm1g, Ank2, Nkx2-5, Hand2, Anxa7, Ucp3, Rrad, Dbi, Spry1, Ccdc40, Scaf1, Cds2,
Mak, H1f2, Phc2, Mrpl3, Gatd3a, Tsfm, Tma16, Nkiras1, Luc7l2, Limch1, Srrm4, Ppfibp2, Lsm3, Cuedc1, Gtf2e2, Lrpprc, Mpc1, Drg2, Rab12, Tmem11, Prob1, Ift43, Ppard, Eif4e3, Arhgef12,
Anxa6, Utp3, Mgst3, Ldb1, Snrpb, Gtpbp1, Slc27a2, Dcps, Ap1ar, Klc2, Foxk1, Zfp830, Asb18, Rai2, Morn4, Ppil4, Bex2, Ciao2b, Ciz1, Fdft1, SGO2, Atn1, Pfdn4, Spag7, Ugt3a1,
Idh3a, Psmc4, Itprip, Psma5, fh, Tmem186, Mrps10, Slc7a1, Nedd4l, Mlip, Bcl2l2, Pcca, Myh7, Sox12, Sod2, Pcnt, Mccc1, Lap3, Cxcl12, Taf7, Dsg3, Mthfd1, Ddrgk1, Clint1, Eif4ebp1,
Impa2, Ethe1, Bcl2l1, Mtus2, Bckdk, Ik, Abcc9, Slc6a18, Cx3cl1, Hmgcs2, Ahsa1, Synpo2l, Ylpm1, Trio, Ech1, Trim63, Phyh, Grb2, Ido2, Bcl7b, Gna12, Nfix, Smap2, Sarnp, Cul5,
Plekhj1, Cwc15, Tcea3, Tuba8, Vps13d, Stpg1, Efnb3, Adra1b, Psme3, Dcun1d2, Gid8, CCL21, Ykt6, Ube2i, Acyp2, RNASET2, Scn4b, Cenpa, Pabir1, Hnrnph3, Slmap, Aagab, Lsm8, Auh, Mix23,
Nudt9, Bcat2, Pcbp1, Suox, Timm17a, Sipa1l2, Gpatch11, Ica1, Mrpl39, Map7, Nfs1, Crkl, Plxna2, Llgl2, Ptpn12, Yeats4, Yrdc, Nfic, Ifit2, Uaca, Ywhae, Aldh1b1, Akt1s1, Atp1a1, Syne1,
Zmynd11, Rassf8, Atcay, Cma1, Nexn, Sap30, Acyp1, Tnnt2, Eef2, Txn1, Alkbh6, Etfdh, Pqbp1

Down-regulated or lower (1038):
Abca7 Abcb1b Abcc5 Abcg2 Abhd17c Abi3 Ablim1 Acer2 Acer3 Ackr2 Acta1 Acvr1c Adam8 Adamts10 Adamts2 Adamtsl2 Adamtsl4 Adcy4 Adcy7 Adgrd1 Adgre1 Adgre5 Adgrg2 Ado Agmo
Agpat5 Ahcyl1 Akap8 Akirin2 Aldh1a2 Alg10 Alox5ap Als2cl Amigo2 Ammecr1 Amot Amotl1 Ampd3 Ankmy1 Ankrd13c Ankrd13d Ankrd17 Ankrd29 Ankrd44 Ankrd46 Ankrd49 Anks3 Anks4b Anxa3 Aopep
Ap1g1 Ap1s2 Ap3d1 Ap3m1 Aph1b Arap1 Arfip2 Arhgap12 Arhgap20 Arhgap30 Arhgap4 Arhgap42 Arhgap45 Arhgef25 Arhgef3 Arid2 Arl4a Arl8b Armcx2 Arpc1b Arpc5 Arrb2 Arrdc2 Asap1 Asap3
Asb13 Atp11a Atp1b1 Atp2a2 Atp5mk Atp6ap2 Atp6v0e Atp6v1a Atp9b Atpaf1 Axdnd1 Axl Banp Baz1b Bcat1 Bco2 Bdkrb2 Bean1 Bgn Bicd1 Bin1 Bivm Bmp1 Bmp10 Bmpr2
Bnip3l Bok Bptf Brd10 Brd9 Brms1l Bzw1 C1qa C1qb C1qc C1qtnf6 C2cd2 C3ar1 Cacna2d1 Cadm3 Camk2n1 Camkk1 Caml Canx Capn15 Capn2 Caprin1 Capza1 Card10 Card14
Carhsp1 Casp2 Cbx1 Ccdc117 Ccdc134 Ccdc78 Ccl2 Ccm2l Ccnb1 Ccnd2 Ccnl2 Cd164 Cd248 Cd24a Cd34 Cd53 Cd55 Cd5l Cd72 Cd74 Cd93 Cd96 Cdc50a Cdc6 Cdh13
Cdk14 Cdr2l Cdv3 Cebpb Celf2 Cenpi Cept1 Cers5 Cfap418 Cfb Cflar Cfp Cggbp1 Chka Chml Chmp5 Chpf Chrd Chrna3 Ciita Cilp Clcn4 Cldn12 Clec3b Clec5a
Clip4 Clk1 Cltc Cnot7 Cntnap1 Coa6 Cog8 Col11a2 Col5a2 Col6a3 Col8a1 Cop1 Copa Coq10b Corin Coro1a Coro7 Cotl1 Cox20 Cox7b2 Cpe Cplx1 Creb1 Creb5 Cript
Crlf1 Crls1 Crybb3 Csf1r Csf2rb Csnk1a1 Csnk2a1 Csrnp2 Ctbp2 Ctrl Ctsc Ctso Ctsz Cul3 Cul4b Cxcl16 Cyb561 Cybc1 Cyp19a1 Cyp1a1 CYP2F1 Cyth4 Cyyr1 Dab2 Dact2
Dbn1 Dbp Dclk1 Dctn4 Dctn5 Dcun1d5 Ddx52 Ddx6 Degs1 Dek Dennd10 Deptor Dera Dgat1 Dgka Dhx16 Dhx58 Diaph2 Dimt1 Dlg3 Dlx6 Dnaaf10 Dner Dnm1 Dnm1l
Dock11 Dock6 Dok2 Dpep2 Dpysl2 Dram2 Dstn Duox1 Dusp7 Dvl1 Dynll1 Dynlt3 Ebf1 Ecm1 Ecscr Ect2 Efemp2 Efr3a Egfl7 Eif1ax Eif2ak2 Eif2s1 Eif3j1 Eif3m Eif4g2
Eif5 Elavl2 Elmod2 Elovl5 Emcn Eme1 Emilin2 Emp3 Emsy Eogt Epb41 Epha5 Erich6 Erlec1 Ero1a Ero1b Esco1 Espnl Evi2a Exoc5 Exoc8 Ext1 F13a1 Fabp5 Fam107a
Fam111a Fam114a2 Fam120a Fam124a Fam174c Fam193b Fam98a Fap Fasn Fbln2 Fbn1 Fbxo33 Fcer1g FCGR1A Fes Fgd2 Fgf1 Fgfr3 Flnb Flt1 Fmnl2 Fndc1 Folr2 Foxo1 Foxp1
Fpr1 Fstl1 Fxyd5 Fyb1 Fyttd1 G3bp2 Gab3 Gabbr1 Gabra2 Gabrg3 Gale Ganab Gas2 Gas7 Gdap1 Gdf3 Gdi2 Gfpt2 Gga3 Ggh Ggnbp2 Gimap1 Gja1 Glipr2 Glis2
Glp1r Glt8d1 Gm21992 Gmcl1 Gmfb Gmpr2 Gng2 Gng4 Gngt2 Golgb1 Golph3 Gorasp2 Gpbp1 Gpr135 Gpr153 Gpr4 Gpr65 Gprasp1 Gprasp3 Gpx1 Gpx7 Gramd1a Gramd2b Grin2a Grina
Grip2 Grk4 Gspt1 Gtf2a2 Gtf3c2 Ngb Gtpbp8 H3-4 Hacd4 Hapstr1 Haus3 Heca Hecw2 Herc6 Hfe Hhipl1 Hipk2 Hipk3 HLA-DQA1 Hmcn2 Hmga1 Hmgn1 Hnrnpa3 Hsd17b12 Hsd17b7
Hspa12b Hspa4l Hspa5 Htr1b Htr3a Htra4 Huwe1 Icam1 Icam2 Ice2 Icosl Idh1 IFI27L2 Igf1 Ikbkb Il13ra1 Il33 Il4ra Il5ra Immp1l Insig2 Ints6l Ints8 Ipo11 Irak1
Ireb2 Irf5 Irf9 Itga1 Itga4 Itgam Itgb3bp Itpr2 Itpripl2 Jag1 Jkamp Jmjd8 Jtb Kbtbd3 Kcnd1 Kcp Kctd14 Kctd15 Kctd17 Kdelr3 Kdm7a Khdrbs1 Kif13b Kif2c Klf13
Klhdc8b Klhl25 Klhl26 Kmt5c Kntc1 Kpna3 Kras Lama4 Laptm5 Larp4b Lars2 Lcn2 Ldaf1 Ldlr Lig3 Lig4 Lime1 Lin54 Lipa Lmbrd2 Lmo4 Lpar1 Lpar4 Lpin3 Lpxn
Lrat Lrp11 Lrrc36 Lrrc75a Lsp1 Lta Ltbp3 Ltbr LTO1 Ly96 Lyl1 Lyset Lyve1 Lztr1 Macir Maf Maml2 Map10 Map3k6 Gck Mapk1 Mapk11 Mapk12 Mapk8ip3 Marchf5
Marchf6 Marcks Marf1 Masp2 Mast3 Mbnl1 Mcts1 Med13 Med21 Mef2c Megf11 Mfap5 Mfsd8 Minar2 Misp Mllt11 Mlxipl Atr Mmrn2 Morf4l2 Mplkip Mrc1 Mrc2 Mrm1 Mms19
Msantd4 Msx2 Mterf4 Mtmr11 Mtmr4 Mtmr6 Mtmr9 Mtpn Muc6 Mycbp2 Mydgf Myh7b Myl1 Myl12b Mylk4 Myo19 Myo1f Myo1g Myo7a Myo9b Mzb1 Naa15 Naa30 Naa50 Naalad2
Nab1 Naf1 Nav1 Nbdy Ncan Ncapg2 Ncf1 Ncf2 Nckap1 Ncmap Ncoa4 Ncor2 Ndn Ndp Ndst2 Ndufaf4 Nebl Neil3 Nek2 Nek9 Neurl3 Nfia Nfib Niban3 Nipal2
Nisch Nlgn2 Nlrp5 Nme7 Nmt2 Nnmt Nod1 Nono Noxo1 Noxred1 Npff Npr1 Nptn Nr1h3 Nrp1 Nrsn2 Nsmaf Nsmf Nucks1 Nudt21 Nudt4 Nuf2 Nupr1 Nus1 Nxf1
Ogt Ola1 Ophn1 Or6p1 Orc2 Orc4 Orc5 Osgepl1 Osmr Ostn Oxtr P2ry12 P2ry6 P4ha2 Pacs2 Pak5 Pan3 Panx1 Papola Parp3 Parp6 Parpbp Paxbp1 Pcdh17 Pdcd4
Pde4d Pdgfa Pdgfd Pdia6 Pdlim2 Pdzrn3 Per2 Per3 Pex13 Pex5l Pgam1 Pgrmc1 Pgs1 Phex Phf20 Phf24 Phkg2 Phldb1 Pi16 Picalm Pid1 Pik3ap1 Pilra Pimreg Pip4k2a
Pip4p2 Pkia Pkn3 Plaa Plac9 Plcb4 Plcxd3 Pld1 Pld4 Plekha3 Plekhf2 Plp1 Plscr4 Pnma8c Pnp Pnpt1 Pnrc2 Pou2f2 Ppib Ppid Ppp1cb Ppp1r9a Ppp2ca Ppp2r2b Ppp2r2c
Ppp3ca Ppp4r1 Ppp6c Praf2 Prdm15 Prelid1 Prkab2 Prkag3 Prkar2a Prkcb Prkra Prodh Prps2 Prrt3 Prss57 Psat1 Psma3 Psme4 Ptbp3 Tep1 Pten Ptges3 Pgf Ptgis Ptgr1 Ptgs1
Ptpdc1 Pura Purg R3hdm1 Rab11a Rab32 Rab3c Rab3il1 Rab5if Rab7b Rabep1 Rac2 Rap1b Rap2a Rarb Rasa4 Rasgef1c Rbak Rbbp7 Rbbp8 Rbis Rbm10 Rbm28 Rbm39 Rbmxl2
Recql Reep1 Rerg Ret Rfc2 Rflna Rfx7 Rgs19 Rhbdf1 Rhot1 Rims2 Rit2 Rmdn1 Rmdn2 Rmi1 Rnaseh2b Rnf11 Rnf138 Rnf168 Rnf6 Ro60 Robo3 Rpf1 Rpgrip1 Rpl22l1
Rpl3 Rpl30 Rpl39 Rpn1 Rragd Rras2 Rtn3 Rtraf Rundc1 Runx1t1 S100a10 S100a4 Sacm1l Samd5 Samd9l Sbno2 Sbsn Scara5 Scgb3a2 Scn8a Sdf2l1 Sec14l5 Sec61b Sec62 Selenon
Sema3f Sema4a Septin7 Serinc3 Serpinh1 Sf3b1 Sfpq Sftpc Sh3bgrl Sh3bgrl3 Shisa9 Sidt2 Sipa1 Ska1 Slamf7 Slc12a9 Slc16a1 Slc16a4 Slc1a5 Slc20a1 Gda Slc25a37 Slc25a45 Slc25a46 Slc25a47
Slc29a1 Slc29a3 Slc30a4 Slc30a5 Slc35b1 SLC35E2B Slc41a2 Slc43a3 Slc6a15 Slc7a14 Slc7a3 Slc7a6 Slc9a6 Smap1 Smc4 Smim10l1 Smim13 Smim41 Smndc1 Snap91 Snapc4 Snx5 Snx6 Socs2 Sorbs3
Sox4 Sparc Spef1 Spem1 Spon2 Spout1 Sptlc1 Sptssa Srek1 Srp72 Srpk1 Ss18 Sspn Ssr1 Sstr3 St3gal6 St7l Stab1 Stac2 Stag2 Stard5 Stk25 Stmn3 Stmn4 Stoml1
Strn3 Stt3a Stx5a Sult1a1 Sult4a1 Sumf2 Sumo1 Syngr3 Synj1 Sypl1 Syt1 Syt11 Tab3 Taf11 Taf9b Tagln2 Tapt1 Tardbp Tbc1d19 Tbkbp1 Tbl1xr1 Tbl2 Tbx18 Tcf7l2 Tcirg1
Tctn1 Tdp2 Tecrl Tef Tekt1 Telo2 Tenm1 Tent2 Tent5a Tex15 Tfrc Tgfbr1 Thbd Thsd1 Tia1 Timm8a1 Timp1 Tjp2 Tkt Tlcd2 Tlr1 Tlr7 Tm4sf1 Tm9sf1 Tmbim4
Tmc6 Tmc7 Tmco1 Tmed10 Tmed3 Tmed5 Tmem107 Tmem144 Tmem165 Tmem167 Tmem175 Tmem176a Tmem183a Tmem185b Tmem230 Tmem263 Tmem265 Tmem35b Tmem44 Tmem60 Tmem63a Tmem9b Tmod1 Tmsb4x Tnfaip8
Tnfrsf25 Tnrc6a Tns4 Tnxb Tomm70a Lcp1 Tpm4 Tra2b Tram1 Trappc14 Trim2 Trim24 Trim29 Trim7 Trip12 Trnt1 Trpm6 Trpt1 Tsc22d3 Tshz1 Tspan3 Tspan4 Ttc21a Ttpal Ttyh2
Tub Tuba1a Tubgcp6 Tug1 Txndc11 Txndc9 Tyk2 Tyrobp Uap1 Uba5 Ube2d2a Ube2d3 Ube2n Ube2q2 Ube2v2 Ube2w Ube3a Ubn2 Ubtfl1 Uchl5 Ugcg Ugdh Ugp2 Uhrf1 Unc13b
Uprt Usp14 Usp3 Usp34 Usp35 Vbp1 Vim Vipas39 Vkorc1 Vps13a Vps13b Vps4b Vsig2 Vwa1 Vwf Vxn Wac Wdfy1 Wdr13 Wdr4 Wdr7 Wdr77 Wdr90 Wipf1 Wt1
Xpo1 Xylt2 Yipf5 Yod1 Ywhah Ywhaq Zbtb16 Zbtb20 Zbtb40 Zc2hc1a Zc3h11a Zdhhc1 Zdhhc22 Zeb1 Zfand6 Zfc3h1 Zfhx3 Zfp202 Zfp207 Zfp24 Zfp260 Zfp335 Zfp36l2 Zfp42 Zfp451
Zfp639 Zfp672 Zfp91 Zfr Zkscan1 Zmym1 ZNF180 ZNF449 ZNF623 ZNF782 Zscan30 Zup1

Gene list: GSE154081 3 V 0 SILDENAFIL MOUSE
Study: GSE154081
